Set: cefalonium-2921
Species: Homo sapiens
Database: Harmonizome dataset CMAP Signatures of Differentially Expressed Genes for Small Molecules
Set type: small molecule perturbation
Association: gene-small molecule associations by differential expression of gene following small molecule perturbation
Measurement: gene expression by microarray

Increased expression (99):
ABHD6, ACTA2, ADORA3, AEN, AMPD3, ARID1A, ATP10A, ATP2A3, ATP2B2, ATXN2L, BIN1, BTN2A3P, CA9, CACNB3, CAPN15, CBFA2T2, CD79B, CDC42BPA, CEACAM1, CLCF1, CLCN4, CLCN7, CLEC4A, CLEC4E, CNOT4,
CRAT, CRELD1, CRTC1, CYP2C9, DHX34, DLG3, DNAAF11, DOCK6, DVL2, EPB41, EPX, ETV7, F2, FCAR, FGA, FLVCR2, GLRB, GPR107, GPR35, GSG1, GUCY1B2, HDAC7, IGL, KCNN1, LAMC2,
LLGL1, LRRC37BP1, LTBP3, LTC4S, MVP, NDUFA2, NLE1, NLRP1, NPFFR1, NR4A3, OAS3, OSBPL10, P2RY1, PAIP2B, PAPPA, PEX3, PLCD1, PRKD1, RAB6B, RBFOX1, RGS14, RSPH14, SCARB2, SCN10A, SELPLG,
SGCD, SLC15A1, SLC1A3, SLC6A6, SPIB, SPRED2, STBD1, STYK1, SULT1B1, TAPBP, TBCD, TBKBP1, TEX15, TPH1, TRD, TRIO, TRPC1, TSPAN15, TUBA3C, WWOX, ZNF3, ZNF442, ZNF862, ZZEF1

Decreased expression (99):
ACP3, ACYP1, AOAH, ARHGEF1, ASPSCR1, ATG2B, BAK1, BATF, BBS10, CCDC69, CD2AP, CDK6, CEL, CENPT, CILK1, DYNC2H1, EEF2KMT, ERN2, FBXL6, FLCN, FOSB, FZD2, GAMT, GPR63, HDHD3,
HOXA1, IFI6, IFIT1, IL11RA, KANSL1L, KAT2A, KCTD7, KCTD9, KLF13, LACTB2, LMNB1, LNPEP, LRRK1, MAGEB2, MAST3, MFSD11, MIR22HG, MRPL2, MTMR6, MX1, MXD3, MYL5, MYO1E, NFAT5, NFKBIL1,
NLK, NOL12, NTSR1, PARP12, PEX26, PGPEP1, PIAS3, PIR, PLTP, POMGNT1, PRAF2, PRRG4, PYGB, RARS1, RPL23AP7, SCAI, SLC15A3, SLC25A32, SLC26A2, SLC9A1, SMG1, SOAT1, SREBF1, STARD3, STX1A,
STX5, TBXAS1, TESK1, TGM5, THAP10, TMA16, TMBIM1, TMEM156, TNFRSF10D, TRAPPC13, TSPAN5, TTC33, UBE2W, UBQLN4, UNC93B1, USP19, VCPKMT, VPS54, WDR91, XKR8, ZBED1, ZBTB3, ZCWPW1, ZNF671
